Organism: Homo sapiens
Source: Harmonizome dataset CMAP Signatures of Differentially Expressed Genes for Small Molecules
Set type: small molecule perturbation
Association: gene-small molecule associations by differential expression of gene following small molecule perturbation
Measurement: gene expression by microarray

Increased expression (99):
- ADAP2 (ArfGAP with dual PH domains 2)
- ADGRG1 (adhesion G protein-coupled receptor G1)
- ADORA1 (adenosine A1 receptor)
- AFF2 (ALF transcription elongation factor 2)
- AGMAT (agmatinase (putative))
- ANP32A-IT1 (ANP32A intronic transcript 1)
- ATM (ATM serine/threonine kinase)
- B3GNT4 (UDP-GlcNAc:betaGal beta-1,3-N-acetylglucosaminyltransferase 4)
- BLTP3B (bridge-like lipid transfer protein family member 3B)
- BTRC (beta-transducin repeat containing E3 ubiquitin protein ligase)
- BUB1 (BUB1 mitotic checkpoint serine/threonine kinase)
- C3orf18 (chromosome 3 open reading frame 18)
- CBL (Cbl proto-oncogene)
- CDKAL1 (CDKAL1 threonylcarbamoyladenosine tRNA methylthiotransferase)
- CERS4 (ceramide synthase 4)
- CFLAR (CASP8 and FADD like apoptosis regulator)
- CHST8 (carbohydrate sulfotransferase 8)
- CLN8 (CLN8 transmembrane ER and ERGIC protein)
- CSF1R (colony stimulating factor 1 receptor)
- CXCR4 (C-X-C motif chemokine receptor 4)
- CXXC4 (CXXC finger protein 4)
- CYP2C9 (cytochrome P450 family 2 subfamily C member 9)
- DAPK3 (death associated protein kinase 3)
- DDX28 (DEAD-box helicase 28)
- DFFB (DNA fragmentation factor subunit beta)
- DGCR2 (DiGeorge syndrome critical region gene 2)
- DNM3 (dynamin 3)
- DTNB (dystrobrevin beta)
- EPHA5 (EPH receptor A5)
- FADS2 (fatty acid desaturase 2)
- FAM110B (family with sequence similarity 110 member B)
- FAM30A (family with sequence similarity 30 member A)
- FBXO2 (F-box protein 2)
- FFAR2 (free fatty acid receptor 2)
- FGL1 (fibrinogen like 1)
- GDPD5 (glycerophosphodiester phosphodiesterase domain containing 5)
- GINS4 (GINS complex subunit 4)
- GLRA3 (glycine receptor alpha 3)
- GNL3L (G protein nucleolar 3 like)
- GUSBP3 (GUSB pseudogene 3)
- HFE (homeostatic iron regulator)
- HRH1 (histamine receptor H1)
- ICOS (inducible T cell costimulator)
- IGFBP3 (insulin like growth factor binding protein 3)
- INHBE (inhibin subunit beta E)
- JHY (junctional cadherin complex regulator)
- KCNQ3 (potassium voltage-gated channel subfamily Q member 3)
- KHK (ketohexokinase)
- KMT2A (lysine methyltransferase 2A)
- LCP1 (lymphocyte cytosolic protein 1)
- LOC729164
- LRP12 (LDL receptor related protein 12)
- LRRC1 (leucine rich repeat containing 1)
- MED18 (mediator complex subunit 18)
- MMP25 (matrix metallopeptidase 25)
- MPP3 (MAGUK p55 scaffold protein 3)
- MRTFA (myocardin related transcription factor A)
- MYO7A (myosin VIIA)
- NCOA2 (nuclear receptor coactivator 2)
- NDST1 (N-deacetylase and N-sulfotransferase 1)
- NDUFA5 (NADH:ubiquinone oxidoreductase subunit A5)
- NFKBIB (NFKB inhibitor beta)
- NNAT (neuronatin)
- NOP16 (NOP16 nucleolar protein)
- NPAS3 (neuronal PAS domain protein 3)
- OMG (oligodendrocyte myelin glycoprotein)
- PCDHB12 (protocadherin beta 12)
- PCM1 (pericentriolar material 1)
- PI4K2A (phosphatidylinositol 4-kinase type 2 alpha)
- PKP2 (plakophilin 2)
- PPIL2 (peptidylprolyl isomerase like 2)
- PRB4 (proline rich protein BstNI subfamily 4)
- RABEP2 (rabaptin, RAB GTPase binding effector protein 2)
- RBM3 (RNA binding motif protein 3)
- RDH11 (retinol dehydrogenase 11)
- RNF125 (ring finger protein 125)
- RPL10L (ribosomal protein L10 like)
- RPS6KA2 (ribosomal protein S6 kinase A2)
- SDS (serine dehydratase)
- SEMA7A (semaphorin 7A (JohnMiltonHagen blood group))
- SIGLEC6 (sialic acid binding Ig like lectin 6)
- SNCG (synuclein gamma)
- SOX12 (SRY-box transcription factor 12)
- SPTLC2 (serine palmitoyltransferase long chain base subunit 2)
- ST3GAL2 (ST3 beta-galactoside alpha-2,3-sialyltransferase 2)
- SUZ12P1 (SUZ12 pseudogene 1)
- SYNGR1 (synaptogyrin 1)
- TEP1 (telomerase associated protein 1)
- TLE2 (TLE family member 2, transcriptional corepressor)
- TMT1A (thiol methyltransferase 1A)
- TNK2 (tyrosine kinase non receptor 2)
- TRAK1 (trafficking kinesin protein 1)
- TRIM16 (tripartite motif containing 16)
- UBQLN4 (ubiquilin 4)
- UPF3A (UPF3A regulator of nonsense mediated mRNA decay)
- VPS53 (VPS53 subunit of GARP complex)
- WDR55 (WD repeat domain 55)
- ZNF652 (zinc finger protein 652)
- ZNF750 (zinc finger protein 750)

Decreased expression (97):
- ARHGDIB (Rho GDP dissociation inhibitor beta)
- PRPH (peripherin)
- MRPL52 (mitochondrial ribosomal protein L52)
- POLR1HASP (POLR1H antisense, pseudogene)
- LRCH1 (leucine rich repeats and calponin homology domain containing 1)
- ZNF250 (zinc finger protein 250)
- TPST1 (tyrosylprotein sulfotransferase 1)
- H2AC17 (H2A clustered histone 17)
- ARRB1 (arrestin beta 1)
- IFT70A (intraflagellar transport 70A)
- AIRIM (AFG2 interacting ribosome maturation factor)
- ACADSB (acyl-CoA dehydrogenase short/branched chain)
- BBC3 (BCL2 binding component 3)
- NBAS (NBAS subunit of NRZ tethering complex)
- STEEP1 (STING1 ER exit protein 1)
- GLS2 (glutaminase 2)
- DGCR11 (DiGeorge syndrome critical region gene 11)
- ATG16L1 (autophagy related 16 like 1)
- TLN1 (talin 1)
- LYRM9 (LYR motif containing 9)
- MXD3 (MAX dimerization protein 3)
- UBXN8 (UBX domain protein 8)
- MUL1 (mitochondrial E3 ubiquitin protein ligase 1)
- RPGR (retinitis pigmentosa GTPase regulator)
- CYP20A1 (cytochrome P450 family 20 subfamily A member 1)
- GNA14 (G protein subunit alpha 14)
- DRC9 (dynein regulatory complex subunit 9)
- AGO3 (argonaute RISC catalytic component 3)
- SLC25A21 (solute carrier family 25 member 21)
- AAR2 (AAR2 splicing factor)
- ABCC6 (ATP binding cassette subfamily C member 6)
- IRAK4 (interleukin 1 receptor associated kinase 4)
- CWC25 (CWC25 spliceosome associated protein)
- MB (myoglobin)
- CTDP1 (CTD phosphatase 1)
- UFSP2 (UFM1 specific peptidase 2)
- EFNA3 (ephrin A3)
- MRPL44 (mitochondrial ribosomal protein L44)
- SLC25A20 (solute carrier family 25 member 20)
- DGAT1 (diacylglycerol O-acyltransferase 1)
- SGMS1 (sphingomyelin synthase 1)
- ERMAP (erythroblast membrane associated protein (Scianna blood group))
- TMEM267 (transmembrane protein 267)
- IMPACT (impact RWD domain protein)
- FPGS (folylpolyglutamate synthase)
- TUBG2 (tubulin gamma 2)
- TRABD (TraB domain containing)
- RAD54L (RAD54 like)
- TRIM5 (tripartite motif containing 5)
- PITX2 (paired like homeodomain 2)
- ZNF212 (zinc finger protein 212)
- TOP6BL (TOP6B like initiator of meiotic double strand breaks)
- APOBEC3B (apolipoprotein B mRNA editing enzyme catalytic subunit 3B)
- IPO8 (importin 8)
- TRAIP (TRAF interacting protein)
- B9D2 (B9 domain containing 2)
- PIGH (phosphatidylinositol glycan anchor biosynthesis class H)
- KIF18A (kinesin family member 18A)
- NFE2L3 (NFE2 like bZIP transcription factor 3)
- METTL16 (methyltransferase 16, RNA N6-adenosine)
- NPM3 (nucleophosmin/nucleoplasmin 3)
- DEPTOR (DEP domain containing MTOR interacting protein)
- LRRC37A2 (leucine rich repeat containing 37 member A2)
- POMGNT1 (protein O-linked mannose N-acetylglucosaminyltransferase 1 (beta 1,2-))
- PMCH (pro-melanin concentrating hormone)
- RNASEL (ribonuclease L)
- LMNB1 (lamin B1)
- STK16 (serine/threonine kinase 16)
- FBXO31 (F-box protein 31)
- GLCE (glucuronic acid epimerase)
- TTC33 (tetratricopeptide repeat domain 33)
- ADCY6 (adenylate cyclase 6)
- GABPA (GA binding protein transcription factor subunit alpha)
- NIPAL2 (NIPA like domain containing 2)
- MECR (mitochondrial trans-2-enoyl-CoA reductase)
- NPY1R (neuropeptide Y receptor Y1)
- SMG1 (SMG1 nonsense mediated mRNA decay associated PI3K related kinase)
- CFAP44 (cilia and flagella associated protein 44)
- SLC39A7 (solute carrier family 39 member 7)
- ZKSCAN3 (zinc finger with KRAB and SCAN domains 3)
- DSE (dermatan sulfate epimerase)
- IGFLR1 (IGF like family receptor 1)
- CCDC25 (coiled-coil domain containing 25)
- C1orf56 (chromosome 1 open reading frame 56)
- ZNF74 (zinc finger protein 74)
- ZNF324 (zinc finger protein 324)
- SEMA4A (semaphorin 4A)
- CILK1 (ciliogenesis associated kinase 1)
- SUV39H2 (SUV39H2 histone lysine methyltransferase)
- H3C8 (H3 clustered histone 8)
- USP18 (ubiquitin specific peptidase 18)
- TRMT13 (tRNA methyltransferase 13)
- EPHA2 (EPH receptor A2)
- ATP11B (ATPase phospholipid transporting 11B (putative))
- GPR19 (G protein-coupled receptor 19)
- HTR1E (5-hydroxytryptamine receptor 1E)
- FBXL6 (F-box and leucine rich repeat protein 6)

Gene set: 6-azathymine-2827
